Organism: Homo sapiens
Source: Harmonizome dataset CMAP Signatures of Differentially Expressed Genes for Small Molecules
Set type: small molecule perturbation
Association: gene-small molecule associations by differential expression of gene following small molecule perturbation
Measurement: gene expression by microarray

Increased expression (100):
SLC20A2, WDFY3, KLHL3, AKAP17A, RDH11, AP1S2, AAGAB, TMEM184C, MN1, MGC12488, CDK13, RNF19B, CACTIN, PARD6A, ZNF492, EIF4E2, HDAC7, FBRS, ZMIZ2, XPNPEP3, TOB2, MRPL52, SETD4, SRCAP, SMARCD3,
DCAF11, FUT6, EPHB4, PITPNM1, ZNF444, JUNB, LIMK2, ATP11A, P3H4, FOXG1, SYT17, NFKBIE, ATF7IP, KCNJ2, SFTPB, ZMAT5, HHEX, PTPRN2, DCAF1, MICAL1, TCP11L1, ZNF667, TAF9B, KIF5C, BHLHE40,
UBQLN4, ENTPD1, MED22, HGH1, MTERF4, GAREM1, CCPG1, TXNRD3, KDM4B, KRAS, H6PD, PPT2, NXPH4, MUC1, PC, SIRT6, TEAD3, SORBS3, SLC39A9, HLX, SULT1A2, TRIM45, TTC38, ERAP1, CCRL2,
DDR1-DT, IL15RA, ANOS1, RNF123, ZBTB1, MXD4, SNRK, MED1, MAPK1IP1L, KCNJ8, ARMC6, CES2, DDX28, SHISAL1, ABCC3, FLJ11292, PPIL2, ZNF230, STX7, NF2, SCAMP5, TAGLN3, BICRA, SPTAN1, BIN1

Decreased expression (100):
ADAM15, ADPRM, AGBL5, ALKBH4, ANG, ANKFY1, AP4M1, ASH1L, ATG2B, AXIN1, BCL2L2, BDH1, CASZ1, CCDC6, CCNO, CDC42EP1, CHML, CRISPLD2, CWF19L1, CYP27A1, DARS2, DTX2, EFNA3, EIF2AK2, EIF2S3,
ERCC5, ERF, ETV6, FBXL2, FLVCR2, FSTL3, GABRR2, GDAP1, GPX2, GRAMD1C, HOXA4, HSD17B8, IKZF5, IL11RA, INF2, ITK, KDM8, KLHL12, LDAF1, LGMN, LOC100127972, LOC390998, MCMBP, MED9, METTL8,
MFSD6, MINDY1, MLYCD, MOXD1, MRM1, NID2, NUS1P3, OPLAH, P2RX4, PCBP4, PHLDA3, PLD3, PLEKHF1, POLR2J2, PPP1R14D, PPP1R9A, PRR4, PRR7, PSENEN, PTGER2, RABGGTA, RASSF1, RCC1L, RCOR3, RHBDF2,
SARS2, SDC3, SEC61A2, SENP2, SERTAD3, SGK2, SLC25A40, SLC9A8, STAC, TCTN2, THOC6, TMC7, TMEM183A, TMEM209, TRAF6, TRAPPC14, TTC12, TUT1, UNC93B1, USP19, ZBTB38, ZNF124, ZNF197, ZNF32, ZNF668

Set: CAY-10397-7071
